# GPX7

Organism: Homo sapiens
Source: Harmonizome dataset LINCS L1000 CMAP CRISPR Knockout Consensus Signatures
Set type: gene perturbation
Association: gene-gene associations by differential expression of gene A following perturbation of gene B
Measurement: gene expression by L1000 assay

glutathione peroxidase 7.  (NCBI Entrez Gene Database, 2882)

Increased expression (241):
CHP1, SIRT3, XIC, SSBP2, CA2, RPS4Y1, LTF, IFITM2, ABAT, CD9, IFITM1, ARPP19, GOLM1, IFITM3, RGCC, PLN, NFKBIE, LGALS13, ANXA3, LEF1, COG7, AMDHD2, RELB, CD200, MEIS2,
OLFML2B, RPS6KA2, STC2, EDN1, LRRC17, ANPEP, LAMP3, PRDX2, MGP, CA12, FZD6, LOXL1, COL3A1, ACTG2, EIF2S3, MX1, PITX3, ENPP2, LSM5, LOX, IGFBP2, ASNS, MECOM, PLAT, ADGRL2,
RETREG1, KDELR3, FOXD1, CYP4B1, ERAP2, SOBP, PCNA, ID3, PAN2, AUTS2, TLCD3A, CETN2, TCF21, EMP2, NKX3-1, MSX1, SVIL, IFI44, NCAPD2, MNAT1, TIMM9, JPT2, ENC1, CYTL1, RAD23B,
ATF3, MAGED2, FHL1, XPO7, GET1, CITED2, UNC13B, TYMS, SOX9, CD55, MMP10, PGGHG, NEDD9, IFI44L, DLST, CRABP2, CEP15, SERPINH1, IFIT1, C7, ZDHHC11, ZNF652, PCLAF, WFDC2, NREP,
EXOC5, SMARCD3, PTN, EMP1, ACKR3, SELENOP, KIF20A, LRIG1, TPBG, NUDT21, PDGFC, SPON1, B3GNT2, COL6A2, CNN1, TMSB15A, CLDND1, SCNN1A, ALCAM, ZFHX4, SIAH2, PDE8A, SIX1, CD151, CDC42,
RPA3, PLCB1, DCHS1, CASP2, FOXF1, FLRT3, PEG10, PRPF4, CPE, IFRD2, MUC16, STON1, MAB21L2, RIDA, IL6ST, PCOLCE, GPER1, COL1A2, COMMD10, AGT, CCNA2, IFT57, TREM1, GSTA1, FBXO21,
MATN2, NAT1, PCLO, NFATC3, HACD1, SALL2, B2M, IFI30, CLIC5, PENK, SLPI, ACSL3, KRT17, NR2F2, BST2, F13A1, HP, RIT1, NUTF2, NEBL, SPIN1, AUH, SRSF1, AP1S1, TNNT1,
HIRA, ALDH1A2, OIP5, ITGA4, SLC12A2, EFEMP1, SLIT2, UQCRC2, ELN, ACP3, SCAMP1, TRH, CSRP3, NOX4, CADM1, NTS, MED28, RNF130, CDH5, IL10RB, S100A2, RNF141, CDC45, DIP2C, CXCL1,
COPS5, UAP1, FIS1, CFB, ARG1, PXDN, F7, RBKS, RRS1, GPR183, MYL12B, NXN, HERC5, AMPD3, TCIM, CLEC2B, TMEM135, NDUFS1, COL6A1, BZW1, MTHFD1, ACAT2, ANGPT2, PTGER4, BCAT1,
TGIF1, POLR2L, SMOX, NR4A2, BEX3, CCNB1IP1, PRKRA, MXRA7, SERPINI1, LCP1, NPY, IVNS1ABP, CHEK1, FOXG1, CCL14, DCTN4

Decreased expression (229):
S100A8, KDM5D, CXADR, KRT14, EIF1AY, AMIGO2, CEBPA, DDX3Y, DSP, SDC1, MAP7, CD36, TOX3, GNG11, KRT7, CXCL14, PERP, ADM, CX3CR1, SERPINB5, APOD, FTH1, JCHAIN, CYBA, SLC39A8,
KYNU, LIMCH1, GPX2, CLU, DHDDS, SCGB2A2, HSD17B2, S100A9, STEAP3, HSPA2, LY75, TNS3, GOLGA8H, KRAS, MAP3K5, SLAMF7, HOPX, RNASE1, SERPINE2, NRCAM, PLXNC1, CLTB, CMAHP, GALC, GATA6,
GPX1, TNFRSF17, ITGB4, SIK1, MICAL2, FABP7, FGB, PLK1, IKZF1, SEL1L3, TNFRSF10B, CD79A, CHI3L1, CXCL5, LEFTY1, SCGB1D2, EIF5A, KIAA0930, HMGCS2, LPCAT1, SLC30A1, ZFP36L2, ADI1, CEBPB, MAOA,
HMGCS1, C3, CD40, HSD17B6, ATP8B1, TXLNA, GREM1, KRT5, NEAT1, CCL19, CD38, GALNT1, PDGFRA, BHLHE41, H2BC5, DHRS2, PTK2B, CYP26B1, TMEM158, PTGDS, AKR1B10, MT1X, NPY1R, PPP1R13B, MCAM,
USP9Y, VPS4B, TIMP4, SLC20A1, IGFBP6, F3, EFHD2, RB1, GLDC, TFAP2C, ZNF160, GADD45A, SPINK1, CXCL9, GNPTAB, PLEKHM1, CXCL13, MXRA5, PDZRN3, RAP2A, PLAAT3, ELF5, APLP2, ADO, POU2AF1,
INAVA, DNAJC12, TIMM22, AZGP1, TAX1BP3, MCTP1, CD300A, MINK1, SERPINA1, GGCT, L1TD1, SQSTM1, PELI1, MID1, CHI3L2, PYGB, VLDLR, RPL10, TGFBI, ACTN4, IGFBP1, SRC, NPTX2, MFAP5, THBS1,
SPON2, LAT2, APLNR, NAV2, GFAP, DIP2A, HS2ST1, MCOLN1, EMP3, BSG, AKT3, LIN28A, DAAM1, WDR7, LCK, QPCT, RASIP1, NVL, CRABP1, PKP1, FGA, AKR1C1, HLA-DQA1, LXN, GPNMB,
ADH1B, SLC39A14, GAL, ARNT2, CEACAM5, KRT23, STK10, PIEZO1, NOTCH2NLA, PPIF, MUC2, ABHD2, PBX1, ARHGAP22, RARRES1, PADI2, MFAP3L, SPINK2, PRF1, PLXND1, HNMT, GUSBP3, PRR11, ALDH2, HAUS2,
H2BC12, PRSS3, PLAU, HGS, VWF, LMCD1, AKR1C2, PODXL, GNA14, PIR, ZNF721, SLC15A2, TSPO, C1orf115, TECR, POLR1B, REG3A, RNASE6, DHRS9, MUC5B, NCOR2, IRS2, CXCL11, KRT81, LYZ,
RABAC1, IRAK3, S100A4, MARCKSL1

Link: https://ncbi.nlm.nih.gov/gene/2882
